Organism: Homo sapiens
Source: Enrichr library LINCS L1000 Chem Pert
Set type: genes differentially expressed after treatment with a drug or compound
Resource: https://clue.io/

Up-regulated or higher (87):
ABHD4, ALDH2, ATP1B1, BCL3, CAP2, CD36, CD58, CDKN1C, CEACAM5, CEACAM6, COL11A1, CRABP2, CRISPLD2, CRYAB, CYB5A, CYP1B1, DCN, DDR1, DSE, DSP, DST, DUSP1, DUSP10, ELOVL5, FABP3,
FBLN1, FGG, FLRT3, FMO2, FZD2, GADD45B, GPC4, GRB14, H2AC6, HBB, IFITM1, IFITM2, IL7R, ISG15, LDLR, LEPR, MAPKAPK2, ME1, MSMO1, MSRB2, MUC1, NEFL, NMU, NQO2, NUPR1,
PDIA5, PDZK1IP1, PHKA1, PKIG, PPBP, RARRES2, RASGRP1, RCN1, RRAGD, S100A14, S100A8, S100A9, SCD, SCGB2A2, SCNN1A, SEMA3B, SERPINB1, SERPINB4, SH3BGRL, SLC16A7, SLC25A4, SOX4, SPON2, SRC, ST6GALNAC2,
SYNGR3, TFF1, TFF3, TMEM45A, TNS1, TOX3, TPD52L1, TSC22D3, TTC39A, UCHL1, USP3, YPEL5

Down-regulated or lower (94):
PHLDA1, GINS1, EZH2, ATAD2, CDC6, BRCA1, CCNF, CKS1B, DDX3Y, ID1, RNASEH2A, KPNA2, UBE2S, NT5E, TK1, ARHGDIA, YKT6, DKK1, SLC20A1, PLA2G2A, TFDP1, MCM10, MELK, MCM2, CCNA2,
TYMS, LIG1, ASPM, HSPH1, ASF1B, FANCG, NME1, ENC1, NPM1, MYBL2, EXO1, PLK1, RAD51AP1, CDCA4, TOP2A, TF, RAD51, FEN1, PCNA, TLR4, NET1, MCM7, CCND1, FOXM1, HSPD1,
MCM5, EIF5A, PDE4B, MCM4, KIF18B, UBE2C, DHFR, DHRS2, PRKDC, CDK1, HSPA8, STC1, VDAC1, CDC25A, MCM3, PCSK1, CCT2, SMC4, FOSL1, PCLAF, HMGA1, USP1, NTRK2, CDC45, SRSF1,
ZWINT, NEMP1, RRM2, RFC3, STX1A, HSP90AB1, CDKN2C, MKI67, GTSE1, DTL, DUSP6, UBR7, SERPINE2, HJURP, TRIP13, NCAPG2, SFRP1, HELLS, ADD3

Gene set: LJP005 HS578T 24H-PD-0325901-0.12
